# dorzolamide

Organism: Homo sapiens
Source: DSigDB
Evidence: expression signature from Connectivity Map microarrays

Down in HL60 cells (238):
PSAP, PTBP3, WSB1, FKBP4, LRRD1, EBP, SLC25A37, HSP90AB1, GANAB, CASP2, ELAVL1, TOB2, RRM1, SCD, BAX, LDLR, COPA, HIRA, NEAT1, CLIC4, PLPBP, WAC, NLRP3, RNFT1, CHD1L,
ORC5, ATP13A3, TKT, DDA1, GDE1, SDHC, POLR2J3, RBBP4, CAPN7, FKBP1A, DDX11, FLI1, NXT2, NREP, CD300A, GRK2, DHX9, TOR1AIP1, RRN3, KPNA1, LSM4, MAPRE1, CREB1, TBL1X, GTF2I,
GSN, CCNG2, API5, CRK, UBXN4, CYP51A1, MCM4, FUS, HSPA8, LMAN1, PRKAB1, CCNE2, CUL4B, VEGFA, CDC42, PDAP1, LPIN1, DCTN5, CTH, PFDN6, TXNIP, RNGTT, XPO7, ATM, ARHGEF2,
RPL10, HNRNPH1, ERF, SNAP23, SPTLC1, STIP1, GATAD1, DBT, ABCF2, CASP8, FH, SEL1L, MCL1, CAPRIN1, PRPF31, NSD2, STAT1, TAB2, EPB41L2, EIF2S3, CDK2, PRP4K, ATP6V1A, PGD, SLC16A3,
POLR2J2, NCOA3, SMG9, BRD3OS, APH1A, ARF1, ADAM10, MFNG, CDC27, GNS, LAPTM5, C6orf62, BRCC3, RIOK3, ACTB, HPCAL1, ELP5, SEPTIN2, ERLIN1, MAPK14, HNRNPC, PRPF4, CYB5B, GDI2, GLUD2,
UBE2G2, LYST, LAMP1, CDC37, POLR2E, CD44, CCT2, TAF4B, CBL, SNORA70, STX16, CDC25A, SNURF, ENO1, LAIR1, NONO, EIF5A, GATD3, SMU1, YWHAE, PWARSN, CNOT8, ERG28, ZNF814, VCAN,
WDR1, PAPOLA, ACLY, GLUL, KIF22, MAGOH, SRSF1, FOXO3, BSG, BZW1, PLEKHA2, PPIF, MAT2A, CDV3, KCNAB2, CALR, PRIM2, USP34, ZFP36L2, HMG20B, YWHAZ, VAMP3, DLG1, SNORD107, TRAM1,
EPRS1, SYPL1, SKAP2, TMED2, MLX, MBNL1, YIPF5, GART, ARL17A, RAB3GAP1, ENSA, AP1S1, EXOC5, CLPTM1, TMEM230, CALU, CHP1, RRN3P2, PRKDC, PPFIA1, MIR3620, ZNF589, P4HB, FOXO3B, POLR2J4,
MAN2A1, CTBP1, PSENEN, PECAM1, ARL17B, VARS1, DDX3X, XPNPEP1, FAM20B, SMARCA2, UTRN, PICALM, GNL3L, TAGLN2, GATC, SNORD14D, PSAT1, TFCP2, TRRAP, SNORD14C, PSMC3, VPS37A, TMPO, ARPC4, MIR612,
SLC43A3, BUB1, CD46, UPK3BL1, SQLE, RRN3P1, SNRPN, UBE4B, TBC1D3P1-DHX40P1, RANGAP1, HMGCS1, RAC2, SMARCA4

Up in HL60 cells (8):
NPIPB5, NPIPB11, DMP1, LOC613037, NPIPB3, INTS5, NPIPB4, RPRD2

Down in PC3 cells (1):
- HMOX1 (heme oxygenase 1)
